# CPC013 SKB 24H-BRD-K61359235-10.0

Organism: Homo sapiens
Source: Enrichr library LINCS L1000 Chem Pert
Set type: genes differentially expressed after treatment with a drug or compound
Resource: https://clue.io/

Up-regulated or higher (21):
- DENR (density regulated re-initiation and release factor)
- ACTL7A (actin like 7A)
- ERG (ETS transcription factor ERG)
- ARID1A (AT-rich interaction domain 1A)
- CTAGE11P (CTAGE family member 11, pseudogene)
- TP53BP2 (tumor protein p53 binding protein 2)
- CAMKK2 (calcium/calmodulin dependent protein kinase kinase 2)
- DLK2 (delta like non-canonical Notch ligand 2)
- BABAM2 (BRISC and BRCA1 A complex member 2)
- CGREF1 (cell growth regulator with EF-hand domain 1)
- ARTN (artemin)
- CAPRIN2 (caprin family member 2)
- TFAP2A (transcription factor AP-2 alpha)
- BNC2 (basonuclin zinc finger protein 2)
- ADH5 (alcohol dehydrogenase 5 (class III), chi polypeptide)
- AP1M2 (adaptor related protein complex 1 subunit mu 2)
- COL19A1 (collagen type XIX alpha 1 chain)
- ADAM20 (ADAM metallopeptidase domain 20)
- CSHL1 (chorionic somatomammotropin hormone like 1)
- CACNA1I (calcium voltage-gated channel subunit alpha1 I)
- AKR1C1 (aldo-keto reductase family 1 member C1)

Down-regulated or lower (32):
- HUS1 (HUS1 checkpoint clamp component)
- TANC2 (tetratricopeptide repeat, ankyrin repeat and coiled-coil containing 2)
- TAF4 (TATA-box binding protein associated factor 4)
- CDC14B (cell division cycle 14B)
- OR7A5 (olfactory receptor family 7 subfamily A member 5)
- DGCR6L (DiGeorge syndrome critical region gene 6 like)
- CLEC1B (C-type lectin domain family 1 member B)
- NRIP3 (nuclear receptor interacting protein 3)
- MPZL1 (myelin protein zero like 1)
- BCLAF1 (BCL2 associated transcription factor 1)
- SLC29A1 (solute carrier family 29 member 1 (Augustine blood group))
- HEG1 (heart development protein with EGF like domains 1)
- CEBPZ (CCAAT enhancer binding protein zeta)
- ALDH9A1 (aldehyde dehydrogenase 9 family member A1)
- LHCGR (luteinizing hormone/choriogonadotropin receptor)
- ELL2 (elongation factor for RNA polymerase II 2)
- COPS8 (COP9 signalosome subunit 8)
- ENPP1 (ectonucleotide pyrophosphatase/phosphodiesterase 1)
- PRAMEF11 (PRAME family member 11)
- TEAD3 (TEA domain transcription factor 3)
- LOC145678
- HTR3A (5-hydroxytryptamine receptor 3A)
- TAX1BP1 (Tax1 binding protein 1)
- HTR2C (5-hydroxytryptamine receptor 2C)
- MAMLD1 (mastermind like domain containing 1)
- CCT8L2 (chaperonin containing TCP1 subunit 8 like 2)
- KAZN (kazrin, periplakin interacting protein)
- ADM (adrenomedullin)
- NPAS2 (neuronal PAS domain protein 2)
- ACAD8 (acyl-CoA dehydrogenase family member 8)
- PGGT1B (protein geranylgeranyltransferase type I subunit beta)
- ALDH7A1 (aldehyde dehydrogenase 7 family member A1)
